Organism: Homo sapiens
Source: Harmonizome dataset Carcinogenome Chemical Perturbation Carcinogenicity Signatures
Set type: small molecule perturbation
Association: gene-small molecule perturbation associations by differential expression of gene following small molecule perturbation
Measurement: gene expression by L1000 assay

Increased expression (22):
AMDHD2, CHN1, IKBKE, MAP7, NUDT9, SMARCD2, CYCS, CIAO3, P4HTM, LCN2, RPP38, NOTCH1, PEX11A, GARRE1, PNKP, SLC27A3, MLLT11, PPARG, DENND2D, PRKCH, NPDC1, GSTZ1

Decreased expression (13):
- FAIM (Fas apoptotic inhibitory molecule)
- DUSP6 (dual specificity phosphatase 6)
- IARS2 (isoleucyl-tRNA synthetase 2, mitochondrial)
- DNM1L (dynamin 1L)
- CNDP2 (carnosine dipeptidase 2)
- VDAC1 (voltage dependent anion channel 1)
- PCNA (proliferating cell nuclear antigen)
- TOR1A (torsin family 1 member A)
- FASTKD5 (FASTK mitochondrial RNA regulator 5)
- ICAM3 (intercellular adhesion molecule 3)
- DDIT4 (DNA damage inducible transcript 4)
- RAI14 (retinoic acid induced 14)
- EGF (epidermal growth factor)

Gene list: CRCGN014_HEPG2_24H:M20
iodoform 40.0 um perturbation at 24 h in HEPG2 (Carcinogenome)
